Unique Lupus Erythematosus Autoantibody GSE80183 2
Homo sapiens, Enrichr library RNAseq Automatic GEO Signatures Human

Study: GSE80183
Set type: genes differentially expressed between conditions of a GEO RNA-seq study

Up-regulated or higher (250):
ABCA1, AC010970.2, AC011380.8, AC018755.18, AC233755.2, ACOT11, ACOT7, ACOT9, ACTBP8, ACVRL1, AGTRAP, AL928654.7, ALOX5AP, ANKRD33B, ANXA2, ANXA3, AP5B1, APOBEC3A, ARHGDIA, ARL8A, ASAP1, ASPM, ATP9A, ATXN1, AURKA,
BAK1, BATF, BLTP3B, BMAL2, BMX, BST1, BUB1B, C1orf122, C4orf33, CAPG, CAPN15, CARD17P, CCDC85C, CCNA2, CCNF, CD38, CD59, CDC20, CDC45, CDCA7, CDK1, CDK14, CDKN2A, CDKN2C, CENPE,
CENPW, CEP170B, CEP55, CHEK1, CHST12, CHST2, CNKSR1, CPEB3, CR1, CRADD, CTC-479C5.12, CTSD, CTSL, CYP4F2, CYREN, CYSTM1, DDAH2, DDX12P, DEPDC1, DEPDC1B, DESI1, DHCR24, DHFRP1, DLGAP1, DOCK4,
DOK3, DPP3, DSCC1, DYSF, E2F1, ECE1, EHD4, EIF4G3, EPOP, ESCO2, EVC, EXO1, EZH2, F5, FANCI, FBXO6, FEN1, FNDC3B, FO538757.1, FUT4, FUT7, GAPDH, GBP3, GCH1, GFI1,
GPRIN1, GRAMD1B, GSDMC, GTF2IP20, GZMM, H1-0, H1-10, H1-12P, H2AB1, H2AC13, H2BC17, H2BC5, H2BC8, HAUS4, HELZ2, HJURP, HK3, HLA-A, HLA-K, HMGA1, IDH2, IFI27L1, IFI27L2, IFI35, IFNG,
IGF2BP3, IGHV4-31, IGKV3D-15, IGLV1-44, IL15RA, IQSEC1, KIF14, KIF15, KIF4A, LAG3, LDLR, LGALS1, LGALS3BP, LILRA3, LILRB4, LMNB1, LRRN1, MAD2L2, MARCO, MB21D2, MCM10, MCTP2, MELK, MIIP, MKI67,
MMP9, MND1, MRPL28, MT1E, MTHFD1L, MUC20, MYEOV, NACC1, NBEAL2, NBPF2P, NCAPH, NKG7, NLRC5, NOMO2, NPDC1, NPL, NTNG2, NUSAP1, OPLAH, OSCAR, PAQR4, PCBP4, PCLAF, PDGFRB, PGAP1,
PKMYT1, PLSCR1, PML, PRMT5, PSMD8, PTTG1, PTTG1P1, QPCT, RACGAP1, RAD51, REC8, RHBDF2, RNF169, ROMO1, ROPN1L, RP1-34B20.21, RP11-114M5.1, RP11-211G3.2, RP11-468E2.4, RP11-619A10.1, RP11-717K11.2, RP11-73M18.2, RP5-1063M23.3, RUMY2, RUMY4,
S100A6, S100A8, S100A9, SAPCD2, SBF2, SEPTIN4, SH3GL1, SKA3, SLC26A8, SLC36A1, SLC37A3, SLC49A3, SORT1, SPATA20P1, SPRY3, SPSB1, SRBD1, SSBP4, TEDC2, TIMM10, TK1, TNFRSF12A, TNFRSF18, TNFRSF4, TOM1,
TOP2A, TOR1AIP2, TPRKBP2, TPST2, TRIM59, TROAP, TTK, TXN, TYMS, UBASH3B, UBE2L6, UBE2T, UPK3B, VCPIP1, VPS9D1, WDFY1, XRN1, YIF1B, ZDHHC12, ZFP57, ZNF267, ZNF319, ZNF438, ZNF697, ZWINT

Down-regulated or lower (250):
SERPINF1, IL24, LARGE2, ADARB1, IRF8, MDS2, THRA, HLA-DRA, BCL11A, FLVCR1, ZFP36L2, DLEU7, GDF7, BACE1, ANKS6, PRDM11, LBH, PCDH9, ZCCHC14, ZIK1, LCN10, BACH2, ZNF154, RP11-514P8.6, ZNF84,
EML5, ADAMTS10, ZNF711, LMO7, SEZ6L, ZNF566, CEP43, TBC1D9, EPHA2, ATG9B, TRIM4, PASK, CXCR5, DBNDD1, NCR3, TRDC, MTSS1, BNIP3P41, SORBS3, HLA-DPB1, ARHGAP32, COL26A1, AC074141.3, MAGEE1, ZFP62,
ZNF583, ZNF239, IL13RA1, SLC7A8, CAMSAP2, TEAD2, QRSL1, ENHO, GTF2H2B, PRKY, DNAJB13, ARMCX1, ELP2, MAP7D2, CRLF3, SLC4A3, HLA-DMB, LDLRAD4, ANKRD34A, ZNF721, ZNF860, KLHDC1, SESN1, CCR6, SPRY1,
CTSO, FCER2, ZZZ3, NR3C2, LEPROTL1, CCR12P, ALS2CL, AGAP4, RECK, DENND11, TIFAB, APBB1, ZNF550, ADAMTS1, S1PR1, CDH4, PRICKLE1, SNX22, UBAP1L, CELSR1, TMEM243, ZNF204P, HEATR5A, CR2, EPM2A,
PRCD, ZNF135, SLC4A10, AHCYL2, EDAR, ZNF439, HLA-DPA1, GGT7, LAIR1, AMIGO1, INPP5B, ZNF618, ZNF605, LARGE1, ZNF773, MAP3K9, SNURF, LIAT1, KCNG1, ZNF107, FCER1A, CARNS1, RPS26, ZNF260, ZSCAN18,
GOLGA6L9, KANK3, NSUN2, UNC119B, MCF2L, TRPC1, ABCB1, SPRED1, SIGLEC17P, GNG7, AKT3, ZFYVE9, FLT3, CNKSR2, MTERF4, TCTN1, PLEKHA1, KLHL3, SCML1, HLA-DMA, TAPT1, GOLGA2P10, ZNF337, TXNRD3, ZNF546,
RP9, NAA16, FEZ1, FBLN2, ZNF528, OCM, TMIGD2, IL7R, PLXDC1, RCAN3, FCRL2, ID3, FCRL1, HLA-DQA1, GKAP1, GPRASP1, FNBP4, AXIN2, SLC7A6, P2RX5, POU6F1, PPP1R3E, NDRG2, C12orf42, MARCHF9,
TSPEAR, PIK3IP1, TNFRSF10D, ZFP28, TLE2, USP53, XKRX, PNPLA7, ABLIM1, ZNF594, BCL7A, TSPAN13, CYTH3, SCN4A, SYBU, ZFP3, CCN2, GTF2IRD2B, SERPINF2, SETD6, ZFP14, ZDHHC23, NRCAM, ZNF671, PLPP5,
SLC16A10, ZNF580, AFF3, TRAF5, ARHGEF4, NXPH4, TCL1A, GARRE1, HLA-DOA, CLEC10A, CD200, ZBTB9, ATL2, ADGRA3, FAM216A, AGPAT5, CDHR1, QSOX2, MID2, OVGP1, CACNB4, OBSCN-AS1, CDHR3, LILRA4, ADAMTS17,
ZNF395, TPM2, NIBAN3, PEX5, SLC9A7, SLC38A11, DGKK, RASA4, EPHX1, BEND3P1, CACNA2D3, TMEM245, ABCB4, RBMX, FAM177B, CILK1, CD1C, MMP28, SRSF8, TARS3, ZNF491, ZNF525, CEP126, ZNF681, TKTL1
